# CPC003 HA1E 24H-mrs 1220-10.0

Organism: Homo sapiens
Source: Enrichr library LINCS L1000 Chem Pert
Set type: genes differentially expressed after treatment with a drug or compound
Resource: https://clue.io/

Up-regulated or higher (76):
HCN2, FHL1, ABCA5, NFKBIB, ALG12, PTPN1, TMEM106C, EN2, ARHGAP26, BHLHE40, CCL5, FAM153A, GTF3C2, GABRA6, CLN8, ATP6V0C, EFNA5, GGA2, EIF1AX, HLA-DMA, DKK3, SH3BP5, CD3G, FAM149B1, ATXN2L,
BUB1B, DENND6B, BLOC1S1, UBE2C, PRELP, ARHGAP28, ACTL7A, FBXW10B, AURKA, ABCC5, ATF4, AKR1B1, RUVBL1, DMWD, BAHCC1, WASHC4, PWP1, TBC1D1, CDC40, BLNK, EHMT1, NR0B1, LINC01565, IDS, EHD1,
BCL2L10, EMC7, GOLGA2, CD4, FZD1, HDAC6, CTRB2, GABRR2, AQP1, HNRNPAB, AMDHD2, CHMP1B, FBXO11, PHKB, ALDH7A1, EPHA3, CLDN7, ALX3, AMACR, HESX1, CA4, TFAP2A, PLS1, GPD2, GAPDH,
CNPY2

Down-regulated or lower (80):
GTF2E2 CHRD ENPP1 EP400 ARL4A GNL3L APBB2 RGS2 STAMBP REEP4 NAV2 AKAP13 CENPN JMJD7 FAM182B SPICE1 HEXB TMEM230 TXNRD1 DNASE1L2 CYP1A1 RBCK1 RADX CHRDL1 CASKIN2
RREB1 ARTN CDKN2D BATF HUS1 ARIH1 LMF2 DSG2 GBE1 PMAIP1 SPAG7 CDC14A GNAI3 CCDC25 CRYGA B4GALT3 EPB41L1 NPEPL1 APOOL CD7 PPP1R14B CNOT1 CDC14B QTGAL HOXC5
STK10 CA12 FGA NAXD P2RY14 CRKL TLR5 ARMC6 FLT4 DGCR6L AKR1C1 OGT RPA1 AKR1C3 BNC2 HUNK AP2B1 ERG28 IL6ST HCG4B ENTPD4 GNB5 ZNF79 AKT1 IDH2
CREBL2 TLE1 SIGLEC8 ACOX1 CEP135
